# tyrosine GSE62673 mcf7:172

Organism: Homo sapiens
Source: Enrichr library MCF7 Perturbations from GEO
Set type: genes differentially expressed in MCF7 cells after a perturbation
Resource: http://www.ncbi.nlm.nih.gov/geo/

Up-regulated or higher (292):
AARS1, AARSD1, ABCA11P, ABITRAM, ADM, AGA, AIMP2, AIRIM, AMOTL2, ANKRD11, ANXA3, AOPEP, APOLD1, APTX, ARFRP1, ARHGEF2, ARID4A, ASF1A, ASNS, ASS1, ATF3, ATF4, AUNIP, BCL2L13, BCL2L2,
BET1, BIRC3, C8orf33, CAMTA2, CAP2, CBS, CBX4, CCDC170, CCDC86, CCL20, CCNB1IP1, CCNH, CCT6B, CD55, CDC25B, CDC42EP1, CDK7, CDKL3, CDR2, CEBPB, CEBPG, CENPE, CEP63, CEP83, CHAC1,
CHIC2, CIDEC, CLCN3, CLGN, CLIP1, CLK1, CLK4, CRTC3, CRYBB2P1, CSRNP2, CYP1A1, CYP27B1, DCLK1, DDIT3, DDIT4, DDX21, DDX60, DLEU1, DLX2, DNAJB9, DPH5, DSCAM, DUS4L, DUSP12, EEF1AKMT3,
EIF1, EIF1B, EIF3A, EIF4EBP1, ENTR1, ESF1, ETS2, F7, FAM13B, FAM86B1, FAM86C1P, FBXW4, FLRT3, GABPB1, GADD45A, GFOD1, GGNBP2, GLRA3, GNGT1, GNL2, GOLGA6L5P, GOSR2, GOT1, GPALPP1, GTPBP2,
GUF1, H2AC6, HERPUD1, HLF, HPGD, HSPBAP1, IARS1, IER5, IFIT1, IFRD1, IFT74, IL6ST, INHBE, IQCB1, IRF1, IRF7, JUN, KATNA1, KCNE4, KCNMB3, KCTD13, KCTD15, KDM6B, KLF10, KLF11,
KPNA4, KRR1, LAMP3, LARP6, LCN2, LHFPL2, LINS1, LOC100506935, LPXN, LRIF1, LRRC37A2, MAP1B, MAP1LC3B, MAPKAPK5, MARK3, MARS1, MATN3, METTL2B, MEX3C, MGLL, MID1IP1, MSANTD2, MTHFD2, MTIF2, MX1,
MYBL1, MYNN, N4BP3, NAV2, NFE2L1, NFIL3, NIBAN1, NIP7, NOP2, NUPR1, OAS1, OAS3, OASL, OPTN, PAK1IP1, PARP6, PCDH8, PCGF1, PCK2, PCLO, PCP4, PER2, PHGDH, PHLDA1, PLGLA,
POLG2, POLR3C, PPCDC, PPM1E, PPP1R15A, PPP4R3B, PRPF38B, PRPH, PRR3, PRR4, PSPH, PTCD2, PYCR1, PYGB, R3HDM2, RASGRP1, RASSF1, RBCK1, RBM34, RBM41, RDH16, RELB, RIGI, RIOX2, RND3,
RNF115, RNF146, RNF170, RNF187, RNF41, RPS6KA2, RRP15, RRS1, RSL1D1, RSL24D1, SAMD9, SARS1, SCYL2, SENP6, SGCG, SGPP1, SH3BGR, SHMT2, SIAH2, SINHCAF, SLC1A4, SLC22A4, SLC25A21, SLC35F2, SLC35F5,
SLC3A2, SLC7A11, SLC7A5, SLK, SMG1, SNAPC1, SNHG17, SNHG20, SNHG32, SNX24, SP110, SRPRB, STAG3L4, STAT1, STEAP1, STRN4, SULF1, SYNE3, TAF1A, TAF1D, TAF7L, TANC2, TBC1D3H, TCEA1, THAP9-AS1,
THSD1P1, TIMM9, TIMP3, TIPRL, TMEM267, TMEM268, TMEM39A, TMEM43, TNFAIP3, TNFRSF12A, TRAPPC13, TRIB3, TRMT13, TSC22D3, TXNIP, TXNL4B, UFM1, UPF3B, UPP1, USP18, UTP14A, VAMP4, VEGFA, WARS1, WDR33,
WDR73, WDR74, WIPF1, XPOT, XYLT1, YARS1, ZCCHC8, ZFAND1, ZFAND3, ZMYM5, ZNF140, ZNF202, ZNF268, ZNF271P, ZNHIT6, ZNRD2, ZRSR2

Down-regulated or lower (308):
ACLY, SLC12A2, PCYT2, CSTA, B3GALT4, PTEN, AHCY, PCNA, TUBB6, CANT1, LASP1, ASF1B, RET, OAT, POLR2E, ACOT7, TIMP2, TUBB2A, SUOX, DHCR24, TMSB10, RBM14, ST6GALNAC2, PALM, SPC25,
DEGS1, WDR76, UGT2B17, ERVMER34-1, SEMA4D, IDE, NXN, NPC2, MCM5, SALL2, FKBP9, KBTBD4, EXO1, TUBB, MYCBP, TNFAIP8, MCM6, GMNN, STXBP1, C1orf115, SDHA, LIN7A, SNX4, TUBB4B, DBI,
CHEK1, PIR, SPANXC, STIP1, MFAP2, BRINP2, CCNE1, ALG6, CDK2, PMP22, RPA1, KLHL36, UGT2B15, MXRA7, TMEM45A, TMT1A, PSMB3, COCH, MSMB, MICB, CCNE2, PDK3, SHCBP1, YWHAH, SCD,
LHX2, SKP2, SORD, TMEM121, FA2H, CHRNA5, ECI2, UBR7, HSPA1A, PCYOX1, GINS2, CENPQ, NDRG4, GALNT11, STRA13, TMSB15A, BLM, TK1, RAD51B, GPER1, CLIC1, CSRP2, SPANXA1, HSD17B11, RRM1,
CLIC3, RBX1, P4HA2, ATP6V1E1, FDPS, DEF8, ARMCX1, NR1H3, SLC25A1, GNG4, MCM4, LDHB, FIG4, AP1S1, HMGCS1, SEC31B, NECTIN3, CDC45, RPS6KA1, LTA4H, TCAF1, GUSB, HSPA2, FUCA1, SPDEF,
KDELR3, MT1HL1, LIG1, ALDOC, TRIP13, SMS, MBOAT7, CDC6, CENPI, MSMO1, MYH10, TRIM52, B3GNT1, BPGM, SLCO4A1, NSMCE4A, PSMB7, MAGED4B, MSH2, SERPINH1, KCNJ8, SRSF6, GALNT12, FIRRM, KCNS3,
AHSA1, NDRG1, TUBG1, IDI1, DHX9, MUM1, ADD3, NTHL1, POLD1, OLFML2A, DKK1, HSPA14, DOLK, HELLS, HPSE, PTPN3, FZD2, SLC38A6, SRR, NAE1, RPAP3, KIFBP, FGD1, NRGN, ANXA6,
VPS52, LOC100507328, PODXL, MGAT4A, FANCI, HPF1, LRP8, ATAD2, ABHD3, PDK2, GINS1, PRPS2, LMBRD1, STAM2, BRINP3, PLCXD1, AIP, SLC61A1, ACO1, POLA2, FAM117A, SPAG4, SNX7, RNASEH2A, ACTG2,
EGLN3, SFN, APOBEC3B, SNRNP35, SNRPD3, ZNHIT1, RAD51, RECQL4, FAM111A, PSMD2, PPP1R3C, ERCC6L, SMCO4, HSD17B4, MTHFD1, CTSA, AGR2, POLE2, DSN1, MCM10, AKR1C3, UGT2B28, TNFRSF11B, FANCG, DNMT1,
MAP2K1, HSPA8, TYMS, PSMA4, FADS1, QPRT, SLC25A40, LITAF, GINS4, ENTREP3, SNUPN, LTBP1, EPHA7, DNAJC22, TUBB3, PMPCA, PPP1R10, SRSF2, ASCL1, ACAT2, IDH2, GSTO1, HSD17B6, NAPG, RAD54L,
GAN, MAP4K2, SQLE, MICA, DHFR, GMPPA, FN3KRP, KIF3C, TUBA4A, ZMYM3, MT2A, INSIG1, CARHSP1, NES, NARF, CKB, PCLAF, ACKR3, RPP30, MT1X, FAM114A1, MCM3, MAGED1, ELOVL2, UBFD1,
POLA1, CXCR4, FKBP1B, LPCAT1, NRTN, PDZRN3, TMEM164, PTPMT1, FDFT1, ZDHHC6, TPST2, GBE1, MCM2, MAP3K6, PXDN, PGAM1, HTRA1, FEN1, MPC2, PSMB6, COL21A1, PCDH7, SQOR, GSTM3, MELK,
MNS1, AOX1, CLPB, TECR, CORO1A, HSPA1B, LPAR2, SNRNP25

Study: GSE62673
